Organism: Homo sapiens
Source: Harmonizome dataset Carcinogenome Chemical Perturbation Carcinogenicity Signatures
Set type: small molecule perturbation
Association: gene-small molecule perturbation associations by differential expression of gene following small molecule perturbation
Measurement: gene expression by L1000 assay

Increased expression (22):
INPP4B, LYN, MAP7, CIAO3, STK10, NUDT9, STAP2, NOTCH1, RPL39L, E2F2, CXCR4, EPHA3, IKBKE, RPS6KA1, DYNLT3, PRKCH, MEST, SAA2, RALGDS, DIPK1A, CD247, SIRT3

Decreased expression (20):
- IARS2 (isoleucyl-tRNA synthetase 2, mitochondrial)
- OXA1L (OXA1L mitochondrial inner membrane insertase)
- KDM3A (lysine demethylase 3A)
- NVL (nuclear VCP like)
- RFC2 (replication factor C subunit 2)
- DNM1L (dynamin 1L)
- GNAS (GNAS complex locus)
- PRPF4 (pre-mRNA splicing tri-snRNP complex factor PRPF4)
- SLC7A5 (solute carrier family 7 member 5)
- ZMIZ1 (zinc finger MIZ-type containing 1)
- VAT1 (vesicle amine transport 1)
- DEGS1 (delta 4-desaturase, sphingolipid 1)
- HMGCS1 (3-hydroxy-3-methylglutaryl-CoA synthase 1)
- LSM5 (LSM5 homolog, U6 small nuclear RNA and mRNA degradation associated)
- DNAJC15 (DnaJ heat shock protein family (Hsp40) member C15)
- TBC1D31 (TBC1 domain family member 31)
- PECR (peroxisomal trans-2-enoyl-CoA reductase)
- MRPS2 (mitochondrial ribosomal protein S2)
- IDH1 (isocitrate dehydrogenase (NADP(+)) 1)
- APEH (acylaminoacyl-peptide hydrolase)

Gene list: CRCGN014_HEPG2_3H:O17
methenamine 39.8 um perturbation at 3 h in HEPG2 (Carcinogenome)
